Organism: Homo sapiens
Source: Enrichr library LINCS L1000 Chem Pert
Set type: genes differentially expressed after treatment with a drug or compound
Resource: https://clue.io/

Up-regulated or higher (51):
- ADD3 (adducin 3)
- ANXA1 (annexin A1)
- ARID5B (AT-rich interaction domain 5B)
- ATF3 (activating transcription factor 3)
- BACE2 (beta-secretase 2)
- CBLB (Cbl proto-oncogene B)
- CCNG2 (cyclin G2)
- CDKN1B (cyclin dependent kinase inhibitor 1B)
- CLEC2B (C-type lectin domain family 2 member B)
- CPVL (carboxypeptidase vitellogenic like)
- CRABP1 (cellular retinoic acid binding protein 1)
- CUL4B (cullin 4B)
- CXCL3 (C-X-C motif chemokine ligand 3)
- ENPP1 (ectonucleotide pyrophosphatase/phosphodiesterase 1)
- FCGBP (Fc gamma binding protein)
- GADD45A (growth arrest and DNA damage inducible alpha)
- GAS1 (growth arrest specific 1)
- GMDS (GDP-mannose 4,6-dehydratase)
- GOLGA8A (golgin A8 family member A)
- GOLGA8B (golgin A8 family member B)
- H2AC6 (H2A clustered histone 6)
- HBP1 (HMG-box transcription factor 1)
- HLA-E (major histocompatibility complex, class I, E)
- HMOX1 (heme oxygenase 1)
- HSPA6 (heat shock protein family A (Hsp70) member 6)
- ITM2A (integral membrane protein 2A)
- KDM3A (lysine demethylase 3A)
- KLHL21 (kelch like family member 21)
- KYNU (kynureninase)
- MDFIC (MyoD family inhibitor domain containing)
- MFAP5 (microfibril associated protein 5)
- MRPS30 (mitochondrial ribosomal protein S30)
- NEAT1 (nuclear paraspeckle assembly transcript 1)
- NPC1 (NPC intracellular cholesterol transporter 1)
- OGA (O-GlcNAcase)
- PBX3 (PBX homeobox 3)
- PDGFA (platelet derived growth factor subunit A)
- PLAT (plasminogen activator, tissue type)
- PTN (pleiotrophin)
- RIOK3 (RIO kinase 3)
- SAT1 (spermidine/spermine N1-acetyltransferase 1)
- SELENOP (selenoprotein P)
- SEMA3C (semaphorin 3C)
- SOD2 (superoxide dismutase 2)
- STX1A (syntaxin 1A)
- TENT5A (terminal nucleotidyltransferase 5A)
- TFPI (tissue factor pathway inhibitor)
- TM4SF1 (transmembrane 4 L six family member 1)
- WWTR1 (WW domain containing transcription regulator 1)
- ZNF292 (zinc finger protein 292)
- ZNF451 (zinc finger protein 451)

Down-regulated or lower (57):
- AGR2 (anterior gradient 2, protein disulphide isomerase family member)
- ALDH1A1 (aldehyde dehydrogenase 1 family member A1)
- AQP3 (aquaporin 3 (Gill blood group))
- ASB13 (ankyrin repeat and SOCS box containing 13)
- BEX1 (brain expressed X-linked 1)
- CAMK2N1 (calcium/calmodulin dependent protein kinase II inhibitor 1)
- CD40 (CD40 molecule)
- CDC25A (cell division cycle 25A)
- CDH1 (cadherin 1)
- CEACAM6 (CEA cell adhesion molecule 6)
- CSRP1 (cysteine and glycine rich protein 1)
- CSTA (cystatin A)
- CTSZ (cathepsin Z)
- CYB5A (cytochrome b5 type A)
- DDIT4 (DNA damage inducible transcript 4)
- EMX2 (empty spiracles homeobox 2)
- EPB41L3 (erythrocyte membrane protein band 4.1 like 3)
- FAM107A (family with sequence similarity 107 member A)
- GATA2 (GATA binding protein 2)
- GRIA2 (glutamate ionotropic receptor AMPA type subunit 2)
- GSTA1 (glutathione S-transferase alpha 1)
- H2AX (H2A.X variant histone)
- HOXA10 (homeobox A10)
- HSPA2 (heat shock protein family A (Hsp70) member 2)
- HTATIP2 (HIV-1 Tat interactive protein 2)
- IFI27 (interferon alpha inducible protein 27)
- IGFBP5 (insulin like growth factor binding protein 5)
- IL1R2 (interleukin 1 receptor type 2)
- KIF5B (kinesin family member 5B)
- LAMP5 (lysosome associated membrane protein 5)
- LEF1 (lymphoid enhancer binding factor 1)
- MAT2A (methionine adenosyltransferase 2A)
- NNMT (nicotinamide N-methyltransferase)
- PLCB1 (phospholipase C beta 1)
- PPP1R3C (protein phosphatase 1 regulatory subunit 3C)
- PRAME (PRAME nuclear receptor transcriptional regulator)
- QPCT (glutaminyl-peptide cyclotransferase)
- RAPGEF5 (Rap guanine nucleotide exchange factor 5)
- RGCC (regulator of cell cycle)
- RPP38 (ribonuclease P/MRP subunit p38)
- RRS1 (regulator of ribosome synthesis 1)
- SERPINB2 (serpin family B member 2)
- SLC30A1 (solute carrier family 30 member 1)
- SNAP25 (synaptosome associated protein 25)
- SPAG4 (sperm associated antigen 4)
- SPOCK2 (SPARC (osteonectin), cwcv and kazal like domains proteoglycan 2)
- SQLE (squalene epoxidase)
- STMN2 (stathmin 2)
- STXBP6 (syntaxin binding protein 6)
- TACSTD2 (tumor associated calcium signal transducer 2)
- TBL1X (transducin beta like 1 X-linked)
- TM7SF2 (transmembrane 7 superfamily member 2)
- TMEM176B (transmembrane protein 176B)
- TPD52L1 (TPD52 like 1)
- TSPYL5 (TSPY like 5)
- TUBA4A (tubulin alpha 4a)
- WFDC2 (WAP four-disulfide core domain 2)

Set: LJP006 LNCAP 3H-WYE-125132-10
